LJP007 HEPG2 24H-sutent-3.33
Homo sapiens, Enrichr library LINCS L1000 Chem Pert

Set type: genes differentially expressed after treatment with a drug or compound
Resource: https://clue.io/

Up-regulated or higher (54):
SQSTM1, AOC1, IRS2, LCN2, AKR1B10, MTA1, CHGB, AKR1C1, GPX2, DMD, PBLD, PCK2, CBS, OPTN, UCHL1, PLPP1, ITM2A, PTGER4, ME1, DDX3Y, PSAT1, PCK1, NMU, ABAT, SOX11,
RBKS, AKR1C3, TCN1, GREM1, SRPX, BBOX1, EIF1AY, SLC7A11, SORBS1, DDIT4, MAP1B, SULF1, PIK3R1, GCLC, CYP4F3, RBP4, CST3, LAPTM4B, UGT2B28, MTHFD2, EIF4EBP1, PHGDH, DPP4, KCNMA1, KDM5D,
NIBAN1, PLA2G2A, AKR1C2, SLC7A1

Down-regulated or lower (26):
- S100A4 (S100 calcium binding protein A4)
- SERPINE1 (serpin family E member 1)
- DLK1 (delta like non-canonical Notch ligand 1)
- P2RX5 (purinergic receptor P2X 5)
- CXCL8 (C-X-C motif chemokine ligand 8)
- XIST (X inactive specific transcript)
- SPARCL1 (SPARC like 1)
- GPRC5A (G protein-coupled receptor class C group 5 member A)
- CDH11 (cadherin 11)
- DHRS2 (dehydrogenase/reductase 2)
- GEM (GTP binding protein overexpressed in skeletal muscle)
- TPBG (trophoblast glycoprotein)
- SDC2 (syndecan 2)
- CLU (clusterin)
- TMEM158 (transmembrane protein 158)
- CCN1 (cellular communication network factor 1)
- ITGAE (integrin subunit alpha E)
- FGFR2 (fibroblast growth factor receptor 2)
- CRABP2 (cellular retinoic acid binding protein 2)
- PTK2 (protein tyrosine kinase 2)
- FGFR1 (fibroblast growth factor receptor 1)
- IL1R1 (interleukin 1 receptor type 1)
- KRT19 (keratin 19)
- TSPAN5 (tetraspanin 5)
- PGAM1 (phosphoglycerate mutase 1)
- PLPP3 (phospholipid phosphatase 3)
